Organism: Homo sapiens
Source: Enrichr library LINCS L1000 Chem Pert
Set type: genes differentially expressed after treatment with a drug or compound
Resource: https://clue.io/

Up-regulated or higher (161):
ABCB6, ABI2, ACAA2, ACD, ADCY9, ADCYAP1, ADGRG1, ADRA1A, AHCYL2, ALG8, ALOX5AP, AMHR2, ANXA7, APOBEC3A, APOBEC3B, APOE, ARHGEF10, ARID5B, ASB4, ASIC2, ASMTL, ATP1B1, ATP6V0A1, ATP6V0E1, ATRAID,
ATXN10, AXIN1, BTBD2, BTF3P11, C11orf71, CAPZA2, CCDC144A, CCKBR, CCND2, CEP76, CERK, CHRM3, CLU, COL19A1, COPS7B, COPS8, COPZ2, CPOX, CSAD, CTSE, CYP1A2, CYP2E1, CYP2U1, CYTH1, DBI,
DBP, DDX3X, DEFB1, DHRS3, DICER1, DSN1, EDA2R, EIF3A, FBXO24, FBXO7, FGF8, FOXM1, GCLC, GFUS, GNAT1, GNG5, GNL3L, HADH, HEXB, HSPA4, HTR3A, HUNK, HUS1, IDH3B, IFT122,
IGHM, IGHMBP2, IKZF4, IL16, IL5RA, IMPG1, INO80B, IQGAP1, IQSEC3, KARS1, KCNJ13, KCNJ14, KCNMA1, KCNS1, KERA, KHSRP, KPNB1, LAP3, LCN2, LMO4, MACF1, MAP4K5, MEAK7, MPP3, MPZL1,
MSX1, NPBWR2, NPEPL1, NPHP4, NPRL3, NQO2, NR4A2, NRXN2, NRXN3, NUDT9, NUP210, OAT, OSBPL7, PAFAH1B1, PATJ, PCBD1, PKLR, PLPBP, PLS1, PMP22, PNOC, POU4F2, PPBP, PPIL2, PPP1R15A,
PPP2R5B, PPP2R5C, PREP, PRKX, PRR16, PTH, PTMA, PTPN21, RAD50, REEP4, RNF167, RNH1, RPA1, RPA2, RPL18, RREB1, SMPD1, SNX11, SOS2, SOX11, STK38, SYNRG, TAPBPL, TBC1D15, TBX10,
TJAP1, TNK2, TOMM34, TRIM13, TXNRD1, UBR7, XK, XPNPEP1, ZSCAN32, ZWINT, ZXDB

Down-regulated or lower (119):
AAK1, ABCA5, ABCF3, ABHD6, ADAM11, ADGRB1, ADRB2, ADSS2, AGPAT4, AKT1, ALX3, ARHGAP25, ARHGAP35, ARHGEF6, ART3, ARTN, ATAD2, ATP2C1, ATXN7L1, B3GALT1, BAHD1, BCAT1, BCL7A, BCLAF1, BCR,
BFAR, BLNK, BLOC1S1, BMP8A, BTC, C6orf62, CA14, CACNA1I, CARMIL1, CASP10, CASP2, CAT, CBL, CCDC22, CCNC, CCNF, CD47, CD7, CD86, CDH17, CDK1, CDKN2D, CEBPE, CFLAR, CIB2,
CLDN7, CLEC4M, COL8A1, DCAF8, DCUN1D4, DDX49, DHRS2, DNAL4, DNTTIP2, DPT, DVL2, EIF4B, EPB41L1, ERG, ESS2, FAM215A, FOXJ3, FUBP1, GABRA4, GIP, GOLGB1, GPRASP3, GRID2, HCG4B, HESX1,
HLA-DRA, HLF, HMGCS1, HMGN2, IGL, KDM3A, KIF14, KXD1, LINC00574, MIF, MRPL24, NOP14-AS1, NOSIP, NPC1, NTRK2, PARP2, PLEKHJ1, PMAIP1, POLR1HASP, PPIB, PRB1, PROS1, PTGDR2, PUM2, PVRIG,
RAB4A, RALGDS, RFC2, RPN1, SEC22B, SH3BP5, SHB, SIRT5, SLC25A16, ST3GAL5, SYK, TFDP1, XBP1, ZNF83, ZNF839, ZNF84, ZNF91, ZNRF4, ZP2

Gene list: CPC005 A549 24H-hydrocortisone acetate-10.0
